Gene set: EX229_NCI-H2347
Species: Homo sapiens
Database: Harmonizome dataset Tahoe Therapeutics Tahoe 100M Perturbation Atlas
Description: EX229 perturbation in NCI-H2347 cell line (Tahoe Therapeutics)
Set type: drug perturbation
Association: gene-drug perturbation associations by differential expression of gene following drug perturbation
Measurement: gene expression by RNA-seq

Increased expression (100):
HSP90AA1, HSP90B1, HSP90AB1, CANX, HSPA5, NPM1, PABPC1, APLP2, AHNAK, DSPP, ENO1, HNRNPA2B1, YWHAZ, SQSTM1, ZSWIM6, HNRNPU, CALR, ITGA2, EXT1, IFI27, UPP1, EIF1, TPM3, MYH9, TPT1,
GRB10, PARP14, GOLGA4, ASPH, LDHA, PPP1R15A, FNDC3B, GOLGB1, RPS8, ABL2, CSNK1A1, RPL23, STAT1, SAMD4A, PRRC2C, TOP1, P4HA1, HNRNPC, HSPA8, HSPD1, G0S2, LAMC2, EEF2, P4HB, RPS3,
PTMA, ANXA2, EEF1A1, RPL12, FTL, CTNNA1, PTK2, MAP1B, GBE1, DNAJC5, PLEC, RPS6, PDIA3, SET, NAP1L1, MX1, HNRNPA1, ARRDC3, CALM2, EIF2AK2, VEGFA, LIMCH1, RNF213, EFNA5, ERBIN,
GFPT1, RPS17, KTN1, IFI16, CD109, EIF3A, SH3KBP1, RCOR1, IGFBP3, SPTAN1, TFPI2, MYL6, ARIH1, ARHGAP5, SEC31A, TRIO, PCBP2, TTC3, RPS12, HSPA9, ABTB2, EIF4G1, RAI14, SPTBN1, CLTC

Decreased expression (100):
- GAPDH (glyceraldehyde-3-phosphate dehydrogenase)
- ACTG1 (actin gamma 1)
- POTEF (POTE ankyrin domain family member F)
- TMSB10 (thymosin beta 10)
- NDRG1 (N-myc downstream regulated 1)
- GPRC5A (G protein-coupled receptor class C group 5 member A)
- MT2A (metallothionein 2A)
- LOC112694756 (uncharaterized LOC112694756)
- FN1 (fibronectin 1)
- HMGA1 (high mobility group AT-hook 1)
- NFKBIZ (NFKB inhibitor zeta)
- RPL35A (ribosomal protein L35a)
- FAM3C (FAM3 metabolism regulating signaling molecule C)
- FAM162A (family with sequence similarity 162 member A)
- CCNL1 (cyclin L1)
- NPC2 (NPC intracellular cholesterol transporter 2)
- UGCG (UDP-glucose ceramide glucosyltransferase)
- S100A4 (S100 calcium binding protein A4)
- WTAP (WT1 associated protein)
- NEK7 (NIMA related kinase 7)
- S100A6 (S100 calcium binding protein A6)
- SLC25A36 (solute carrier family 25 member 36)
- G2E3 (G2/M-phase specific E3 ubiquitin protein ligase)
- MAL2 (mal, T cell differentiation protein 2)
- CTSD (cathepsin D)
- CLDN4 (claudin 4)
- ABI1 (abl interactor 1)
- USP3 (ubiquitin specific peptidase 3)
- NCOA7 (nuclear receptor coactivator 7)
- NDFIP1 (Nedd4 family interacting protein 1)
- KLHL24 (kelch like family member 24)
- RICTOR (RPTOR independent companion of MTOR complex 2)
- NPEPPS (aminopeptidase puromycin sensitive)
- DHX9 (DExH-box helicase 9)
- AGFG1 (ArfGAP with FG repeats 1)
- ATP1B1 (ATPase Na+/K+ transporting subunit beta 1)
- MSMO1 (methylsterol monooxygenase 1)
- CDCP1 (CUB domain containing protein 1)
- TXNIP (thioredoxin interacting protein)
- ICAM1 (intercellular adhesion molecule 1)
- MIS18BP1 (MIS18 binding protein 1)
- MT1X (metallothionein 1X)
- RHEB (Ras homolog, mTORC1 binding)
- SH3BGRL3 (SH3 domain binding glutamate rich protein like 3)
- PPDPF (pancreatic progenitor cell differentiation and proliferation factor)
- CXCL3 (C-X-C motif chemokine ligand 3)
- TMEM263 (transmembrane protein 263)
- MEF2D (myocyte enhancer factor 2D)
- S100A10 (S100 calcium binding protein A10)
- PNISR (PNN interacting serine and arginine rich protein)
- PNRC1 (proline rich nuclear receptor coactivator 1)
- SF1 (splicing factor 1)
- CNOT2 (CCR4-NOT transcription complex subunit 2)
- CD59 (CD59 molecule (CD59 blood group))
- PIAS1 (protein inhibitor of activated STAT 1)
- CAPZA1 (capping actin protein of muscle Z-line subunit alpha 1)
- TMEM123 (transmembrane protein 123)
- KDM3A (lysine demethylase 3A)
- AGRN (agrin)
- FBXO33 (F-box protein 33)
- HS3ST1 (heparan sulfate-glucosamine 3-sulfotransferase 1)
- RPL28 (ribosomal protein L28)
- KHDC4 (KH domain containing 4, pre-mRNA splicing factor)
- PELI1 (pellino E3 ubiquitin protein ligase 1)
- TAPBP (TAP binding protein)
- PDPK1 (3-phosphoinositide dependent protein kinase 1)
- SPINT2 (serine peptidase inhibitor, Kunitz type 2)
- CDK17 (cyclin dependent kinase 17)
- UBE2B (ubiquitin conjugating enzyme E2 B)
- RNF38 (ring finger protein 38)
- PHLDB2 (pleckstrin homology like domain family B member 2)
- TIMP1 (TIMP metallopeptidase inhibitor 1)
- RIPK2 (receptor interacting serine/threonine kinase 2)
- RRAS2 (RAS related 2)
- PPP2CA (protein phosphatase 2 catalytic subunit alpha)
- LMAN1 (lectin, mannose binding 1)
- PRPF39 (pre-mRNA processing factor 39)
- ATP5F1B (ATP synthase F1 subunit beta)
- CD46 (CD46 molecule)
- FBXO32 (F-box protein 32)
- ARHGAP29 (Rho GTPase activating protein 29)
- CHMP2B (charged multivesicular body protein 2B)
- PPP1R2 (protein phosphatase 1 regulatory inhibitor subunit 2)
- KMT2E (lysine methyltransferase 2E (inactive))
- TFG (trafficking from ER to golgi regulator)
- GNA13 (G protein subunit alpha 13)
- HP1BP3 (heterochromatin protein 1 binding protein 3)
- MUC20 (mucin 20, cell surface associated)
- MUC1 (mucin 1, cell surface associated)
- PROSER2 (proline and serine rich 2)
- CD55 (CD55 molecule (Cromer blood group))
- GNAS (GNAS complex locus)
- SARAF (store-operated calcium entry associated regulatory factor)
- AREL1 (apoptosis resistant E3 ubiquitin protein ligase 1)
- IER3 (immediate early response 3)
- HBP1 (HMG-box transcription factor 1)
- OSBPL9 (oxysterol binding protein like 9)
- JUP (junction plakoglobin)
- BTG3 (BTG anti-proliferation factor 3)
- SREK1IP1 (SREK1 interacting protein 1)
